# CPC004 HT29 6H-cyclosporine-10.0

Organism: Homo sapiens
Source: Enrichr library LINCS L1000 Chem Pert
Set type: genes differentially expressed after treatment with a drug or compound
Resource: https://clue.io/

Up-regulated or higher (52):
- FOXE1 (forkhead box E1)
- PLS1 (plastin 1)
- TPM1 (tropomyosin 1)
- NOTCH1 (notch receptor 1)
- APOC4 (apolipoprotein C4)
- COL8A1 (collagen type VIII alpha 1 chain)
- BATF (basic leucine zipper ATF-like transcription factor)
- ERMP1 (endoplasmic reticulum metallopeptidase 1)
- CZIB (CXXC motif containing zinc binding protein)
- COQ8A (coenzyme Q8A)
- ASRGL1 (asparaginase and isoaspartyl peptidase 1)
- BAZ2A (bromodomain adjacent to zinc finger domain 2A)
- SIRT5 (sirtuin 5)
- SNCA (synuclein alpha)
- DSG2 (desmoglein 2)
- CCL18 (C-C motif chemokine ligand 18)
- RPA2 (replication protein A2)
- C5 (complement C5)
- CRISP1 (cysteine rich secretory protein 1)
- CCDC144A (coiled-coil domain containing 144A)
- BRD3OS (BRD3 opposite strand)
- TRIM13 (tripartite motif containing 13)
- HHEX (hematopoietically expressed homeobox)
- MAIP1 (matrix AAA peptidase interacting protein 1)
- RRP8 (ribosomal RNA processing 8)
- TIGAR (TP53 induced glycolysis regulatory phosphatase)
- FSCN1 (fascin actin-bundling protein 1)
- IGL (immunoglobulin lambda locus)
- EPN2 (epsin 2)
- DHRS2 (dehydrogenase/reductase 2)
- CDHR1 (cadherin related family member 1)
- DPYD (dihydropyrimidine dehydrogenase)
- NAXD (NAD(P)HX dehydratase)
- POLE2 (DNA polymerase epsilon 2, accessory subunit)
- GYG1 (glycogenin 1)
- GID8 (GID complex subunit 8 homolog)
- RBM15B (RNA binding motif protein 15B)
- ASGR2 (asialoglycoprotein receptor 2)
- PSMA7 (proteasome 20S subunit alpha 7)
- CASP1 (caspase 1)
- ADH5 (alcohol dehydrogenase 5 (class III), chi polypeptide)
- DR1 (down-regulator of transcription 1)
- EEF1E1 (eukaryotic translation elongation factor 1 epsilon 1)
- CBFA2T2 (CBFA2/RUNX1 partner transcriptional co-repressor 2)
- CCL25 (C-C motif chemokine ligand 25)
- PSMC6 (proteasome 26S subunit, ATPase 6)
- FGF21 (fibroblast growth factor 21)
- ENSA (endosulfine alpha)
- BRCA2 (BRCA2 DNA repair associated)
- CNTN1 (contactin 1)
- GADD45A (growth arrest and DNA damage inducible alpha)
- ZNF175 (zinc finger protein 175)

Down-regulated or lower (13):
- SATB1 (SATB homeobox 1)
- LPGAT1 (lysophosphatidylglycerol acyltransferase 1)
- COX7C (cytochrome c oxidase subunit 7C)
- MAPKBP1 (mitogen-activated protein kinase binding protein 1)
- HUS1 (HUS1 checkpoint clamp component)
- APOA1 (apolipoprotein A1)
- CENPC (centromere protein C)
- IPO7 (importin 7)
- DTNA (dystrobrevin alpha)
- TGFB3 (transforming growth factor beta 3)
- FOXM1 (forkhead box M1)
- DHX29 (DExH-box helicase 29)
- AKTIP (AKT interacting protein)
